Organism: Homo sapiens
Source: BioGRID ORCS
Library: CRISPRn targeted library (Bonifacino, 2019) (CRISPRn, knockout, Cas9)
Format: Pool, phenotype screen
Genes scored: 435
Analysis: MaGeCK
Hit criterion: Score.2 (p-Value) < 0.05
Study: Jia R (2019), PMID 31692446

Hits (10):
- ATG7 (autophagy related 7): MaGeCK Score 1.92e-31
- VPS16 (VPS16 core subunit of CORVET and HOPS complexes): MaGeCK Score 1.8e-20
- UBA6 (ubiquitin like modifier activating enzyme 6): MaGeCK Score 1.13e-16
- BECN1 (beclin 1): MaGeCK Score 2.58e-15
- RAB1A (RAB1A, member RAS oncogene family): MaGeCK Score 5.35e-15
- VPS18 (VPS18 core subunit of CORVET and HOPS complexes): MaGeCK Score 6.74e-14
- EPG5 (ectopic P-granules 5 autophagy tethering factor): MaGeCK Score 2.01e-12
- RMC1 (regulator of MON1-CCZ1): MaGeCK Score 6.66e-12
- CCZ1B (CCZ1B vacuolar protein trafficking and biogenesis associated): MaGeCK Score 1.93e-05
- BORCS8 (BLOC-1 related complex subunit 8): MaGeCK Score 0.0004

Screen: Regulators of autophagy in H4
The authors used a reporter in which GFP accumulated when autophagy flux was disrupted and selected for cells with high GFP. These cells were examined for enriched sgRNAs indicating that KO of the hit gene resulted in decreased autophagy flux and that the gene normally participated in autophagy flux.|This is a secondary screen focused on top hits from the genome-wide primary screen.
Cells: H4 (Glioma Cell Line)
Setup: Timecourse, 7 Days
Phenotype: protein/peptide accumulation
